Organism: Homo sapiens
Source: Enrichr library HDSigDB Human 2021
Set type: gene signatures collected for Huntington's disease research
Resource: https://www.hdinhd.org/

Genes (741):
ABCA7, ABCB10, ABCC8, ABCD3, ABCE1, ABCG4, ABHD11, ACADM, ACADVL, ACAP2, ACP2, ACSL4, ACYP1, ADAM10, ADAM9, ADCY3, ADCY6, ADCY7, ADNP, ADRA2C, ADSS2, AGAP2, AGL, AGPAT5, AGPS,
AHCTF1, AKAP9, ALG13, AMPD2, ANAPC10, ANAPC2, ANKRA2, ANKRD10, ANXA7, AP1G1, AP1G2, AP3D1, APBA2, APPL2, ARF4, ARFGAP1, ARFGAP3, ARFGEF1, ARFIP1, ARGLU1, ARHGEF10L, ARHGEF4, ARID4A, ARPC5, ARVCF,
ASCC3, ASF1A, ASIC1, ATAD3A, ATAD3B, ATAD3C, ATF1, ATP10D, ATP13A3, ATP1B4, ATP8A1, ATXN7L1, AUP1, B4GALNT1, B4GALT2, B4GALT7, BAZ2B, BBS10, BEGAIN, BHLHE41, BICDL1, BIRC2, BLZF1, BMI1, BMPR1A,
BNIP3L, BPGM, BPNT2, BRD2, BRD4, BTAF1, BTBD1, BTBD3, BUB1B-PAK6, C1D, CACNA1A, CACNB3, CALD1, CAMTA2, CANX, CAPN7, CAPZA1, CARM1, CARS1, CASP8AP2, CBX6, CC2D1A, CCDC177, CCDC47, CCDC92,
CCL18, CCL3, CCL3L1, CCL3L3, CCNG2, CCNT2, CD164, CD46, CDC23, CDC73, CDK10, CDK17, CDK5RAP3, CDKN1B, CDKN2AIP, CDYL, CELSR3, CENPC, CEP170, CEP170B, CEP192, CEP290, CEP57, CEP76, CES2,
CFAP20, CHD4, CHD8, CHORDC1, CHPF, CHRD, CHST10, CHUK, CIAO3, CIC, CILK1, CLCN4, CLCN7, CLIP4, CLK1, CLK4, CLUH, CNIH1, CNNM1, CNOT8, COMMD3-BMI1, COMMD8, COPS2, CPD, CPSF1,
CREB1, CREBBP, CREBZF, CRIPT, CRNKL1, CRY1, CRYZL1, CSDE1, CSGALNACT2, CSNK1A1, CSNK1G2, CSTF2T, CTIF, CTR9, CUL4A, CXADR, CYP46A1, DBF4, DBR1, DCK, DCTN4, DDX18, DDX47, DDX5, DEGS1,
DEK, DENND4A, DENND4B, DERL1, DERL2, DHX15, DHX29, DHX40, DLGAP4, DMPK, DMTF1, DMXL1, DNAJB4, DNAJB9, DNM3, DOCK4, DOCK9, DPM1, DPP6, DPY19L4, DPYSL4, DUS1L, DUSP8, DYNLRB1, EBAG9,
ECHDC1, ECHDC2, EDC4, EDEM3, EEA1, EED, EGFL7, EGLN1, EIF1AX, EIF1AY, EIF2AK3, EIF2S2, EIF3A, EIF3J, EIF4E, EIF4G2, ELP1, EOGT, EPS15, ERGIC2, ERO1A, EVL, EXOC5, EXOC7, FAM149B1,
FAM193A, FAM8A1, FANCL, FASTKD5, FBRS, FBXL18, FBXL5, FBXO41, FBXW4, FEM1C, FHIP2B, FMR1, FNDC3A, FOXJ3, FPGT, FRMD4A, FUBP1, FUBP3, GALK2, GAS2, GAS2L1, GAS6, GDE1, GDI1, GFOD1,
GGA3, GIN1, GIPC1, GIT1, GMEB2, GNA11, GNG13, GOLGA4, GOLGA5, GOLPH3, GOLT1B, GPC1, GPHN, GRAMD1B, GRIK5, GTF2I, GTF3C1, H2AZ2, HACD2, HAT1, HAUS6, HDAC2, HECA, HEXB, HEY1,
HGS, HIBCH, HMG20A, HMGN1, HMGN3, HNRNPA2B1, HNRNPC, HNRNPCL1, HNRNPCL2, HNRNPCL4, HNRNPD, HNRNPDL, HNRNPH1, HNRNPK, HNRNPR, HNRNPU, HRH3, HSD17B11, HSP90AA1, HSP90AA4P, HSPA4L, HSPD1, HTATSF1, HYOU1, IBTK,
IDH1, IFRD1, IGSF9B, IKZF5, IL6ST, IMPDH1, INF2, INPP5E, IQSEC2, ITGAV, ITPK1, ITPRID2, JAG2, JAK2, KANSL1L, KAT2A, KATNB1, KCTD3, KDELR2, KHDC4, KIDINS220, KIF13A, KIN, KLHL2, KLHL22,
KRIT1, KTN1, L1CAM, LAMA5, LAS1L, LGR4, LIN7C, LPCAT4, LRP3, LRRN2, LSAMP, LSM5, LUC7L3, LUZP1, LYPLA1, LZTR1, LZTS3, MAN2C1, MANEA, MAP3K7, MAPK11, MAPKBP1, MARCHF7, MARK4, MAST2,
MAZ, MBD3, MBIP, MBNL1, MBNL2, MCF2L, MED13, MED21, MED23, MED4, MEGF9, MEX3C, MFF, MFN1, MGAT4B, MGLL, MGRN1, MICAL1, MICOS10-NBL1, MICU2, MINPP1, MOB1A, MORC3, MPDZ, MRFAP1,
MRFAP1L1, MRPL19, MRPS18C, MSANTD2, MTM1, MZF1, NAA50, NBL1, NCBP1, NCK1, NCKIPSD, NCOA4, NCOR2, NCS1, NEIL1, NEK4, NEK9, NEMF, NEURL1, NHLRC2, NIPSNAP2, NISCH, NME4, NOAZFP, NOC3L,
NOP2, NOTCH3, NOVA2, NPRL3, NR2F6, NRXN2, NSUN5, NSUN5P2, NTRK3, NUDCD3, NUP153, NUP160, NUP54, OGA, OGT, OR3A1, OR3A3, PABPN1, PAIP1, PAK6, PALM, PAM16, PAN2, PAQR3, PAXBP1,
PCBP1, PCCA, PCGF2, PCMTD2, PCNA, PCNP, PCNT, PCNX2, PCNX4, PDE4A, PDIA2, PDS5A, PELI1, PEX1, PEX12, PGRMC2, PHTF2, PIBF1, PICALM, PIDD1, PIGF, PIGK, PIK3CA, PIKFYVE, PILRB,
PIP5K1C, PKD1, PKD2, PKNOX2, PLCH2, PLXNA1, PLXNB2, PMS1, PNISR, PNN, POLDIP2, POLI, POLR1F, PPA1, PPFIA3, PPM1B, PPP1CB, PPP1CC, PPP1R12A, PPP1R13B, PPP1R8, PPP2CB, PPWD1, PRELID3B, PRG2,
PRP4K, PRPF39, PRPSAP2, PRR36, PRRC1, PRRC2A, PRX, PSD, PSIP1, PSMA2, PTCD1, PTDSS2, PTH1R, PTP4A1, PTPN11, PTPN12, RAB15, RAB21, RAB26, RABEP1, RABGGTB, RABL6, RAD21, RAD50, RALGAPA1,
RAP1A, RAP1GAP, RAP2C, RAPGEF6, RB1, RBL2, RBM39, RBM6, RBM7, RCBTB1, RCHY1, RCOR1, RCOR3, RDH14, REV1, REV3L, RFNG, RGL2, RGS11, RIN1, RING1, RMDN1, RMI1, RNF103, RNF111,
RNF114, RNF126, RNF139, RNF146, RP2, RPF1, RSAD1, RSBN1, RUSC2, SAXO6, SCAF8, SCFD1, SCHIP1, SCP2, SCYL2, SDHD, SEC24B, SEC63, SEL1L, SELENOF, SENP6, SENP7, SERBP1, SFI1, SGMS1,
SGPP1, SGSM2, SGSM3, SH3BGRL, SH3YL1, SHC2, SIN3B, SIRT1, SKP2, SLC12A9, SLC16A4, SLC35A1, SLC38A7, SLC39A6, SLC66A2, SLC7A5, SLK, SMAD4, SMARCC2, SMARCE1, SMCHD1, SMNDC1, SNAP23, SNPH, SNRNP70,
SNX16, SON, SORL1, SP3, SPAG16, SPART, SPAST, SPATA20, SPATA2L, SPCS2, SPDL1, SPG11, SPG7, SPHK2, SPPL2B, SPTAN1, SPTB, SPTLC1, SREBF2, SRM, SRP9, SRRM2, SRRT, SRSF1, SRSF11,
SRSF2, SS18L1, SSBP2, SSR1, ST13, ST13P4, ST13P5, STK38L, STOML1, STRN3, STXBP3, SUCO, SUGP2, SUN1, SUPT5H, SV2A, SWAP70, SYMPK, SYNCRIP, TAF4, TAF6, TAF7, TARS1, TCEAL9, TCERG1,
TCF25, TDG, TELO2, TESK1, THAP1, THOC1, THRA, TIA1, TLE2, TM2D1, TMED10, TMED2, TMED5, TMED7, TMED7-TICAM2, TMEM151B, TMEM168, TMEM230, TMEM267, TMEM33, TMEM38B, TMEM74B, TMX1, TNK2, TNPO2,
TOP2B, TRAPPC11, TRIM2, TRIM23, TRIM9, TRIOBP, TRIP12, TRMT1, TRMT1L, TSPYL2, TTLL12, TUBGCP3, TUBGCP4, TVP23B, TVP23C, TVP23C-CDRT4, TWF1, U2SURP, UBA2, UBA3, UBAP2, UBE2E1, UBE2H, UBE4A, UBL3,
UBR4, UBR5, UBXN4, UCKL1, UEVLD, UFL1, ULK2, UNC50, URGCP, USP1, USP19, USP33, USP4, UTP14A, UTP14C, VAPA, VLDLR, VPS26A, VPS9D1, WAPL, WDFY3, WDR13, WDR26, WDR33, WDR59,
WDR6, XPO1, XPOT, YEATS4, YIPF4, YTHDC1, YTHDC2, YTHDF3, YWHAQ, ZBTB17, ZBTB7A, ZC3H14, ZC3H7A, ZCCHC10, ZCCHC8, ZDHHC17, ZEB2, ZFAND5, ZFAND6, ZFC3H1, ZFR2, ZKSCAN7, ZMPSTE24, ZNF107, ZNF189,
ZNF208, ZNF267, ZNF358, ZNF512B, ZNF518A, ZNF688, ZNF692, ZNF729, ZNF746, ZNF852, ZNF91, ZNF99, ZNHIT6, ZSWIM8, ZXDC, ZZZ3

Set: Nucleus Gene Module From Human Brain PMID20616000
Study: PMID:20616000
